LJP006 A549 24H-AZD-7762-0.12
Homo sapiens, Enrichr library LINCS L1000 Chem Pert

Set type: genes differentially expressed after treatment with a drug or compound
Resource: https://clue.io/

Up-regulated or higher (35):
- AGTR1 (angiotensin II receptor type 1)
- AOX1 (aldehyde oxidase 1)
- ASS1 (argininosuccinate synthase 1)
- CA2 (carbonic anhydrase 2)
- CD9 (CD9 molecule)
- CDH1 (cadherin 1)
- CDKN1A (cyclin dependent kinase inhibitor 1A)
- CRYBG1 (crystallin beta-gamma domain containing 1)
- DNM1L (dynamin 1L)
- DSP (desmoplakin)
- DUSP1 (dual specificity phosphatase 1)
- EEF1A2 (eukaryotic translation elongation factor 1 alpha 2)
- FAS (Fas cell surface death receptor)
- FDXR (ferredoxin reductase)
- GADD45A (growth arrest and DNA damage inducible alpha)
- H2BC12 (H2B clustered histone 12)
- HACD1 (3-hydroxyacyl-CoA dehydratase 1)
- MME (membrane metalloendopeptidase)
- MT1F (metallothionein 1F)
- MT1G (metallothionein 1G)
- MT1H (metallothionein 1H)
- MT1HL1 (metallothionein 1H like 1)
- MT1X (metallothionein 1X)
- NUSAP1 (nucleolar and spindle associated protein 1)
- PLPP1 (phospholipid phosphatase 1)
- SERPINB5 (serpin family B member 5)
- SESN1 (sestrin 1)
- SLC35A3 (solute carrier family 35 member A3)
- SLC38A2 (solute carrier family 38 member 2)
- SORBS1 (sorbin and SH3 domain containing 1)
- TBC1D4 (TBC1 domain family member 4)
- TP53I3 (tumor protein p53 inducible protein 3)
- TRIM2 (tripartite motif containing 2)
- TRIM22 (tripartite motif containing 22)
- TYMS (thymidylate synthetase)

Down-regulated or lower (28):
- AUTS2 (activator of transcription and developmental regulator AUTS2)
- CCNA2 (cyclin A2)
- CD44 (CD44 molecule (IN blood group))
- CEACAM6 (CEA cell adhesion molecule 6)
- COL1A1 (collagen type I alpha 1 chain)
- COL3A1 (collagen type III alpha 1 chain)
- CXCL8 (C-X-C motif chemokine ligand 8)
- DEFB1 (defensin beta 1)
- FRZB (frizzled related protein)
- HOPX (HOP homeobox)
- IFITM1 (interferon induced transmembrane protein 1)
- IFITM2 (interferon induced transmembrane protein 2)
- IFITM3 (interferon induced transmembrane protein 3)
- IGF2BP3 (insulin like growth factor 2 mRNA binding protein 3)
- INPP4B (inositol polyphosphate-4-phosphatase type II B)
- LAPTM4B (lysosomal protein transmembrane 4 beta)
- MARCKS (myristoylated alanine rich protein kinase C substrate)
- NFATC3 (nuclear factor of activated T cells 3)
- NIBAN1 (niban apoptosis regulator 1)
- PBK (PDZ binding kinase)
- PPP1R3C (protein phosphatase 1 regulatory subunit 3C)
- PRKACB (protein kinase cAMP-activated catalytic subunit beta)
- SLC39A8 (solute carrier family 39 member 8)
- STK39 (serine/threonine kinase 39)
- TM4SF1 (transmembrane 4 L six family member 1)
- TMEM45A (transmembrane protein 45A)
- TOX3 (TOX high mobility group box family member 3)
- WFDC2 (WAP four-disulfide core domain 2)
